EID1
Homo sapiens, CM4AI KOLF21J CRISPRi Gene Perturbation Atlas, Harmonizome

Up-regulated genes (229):
BNIP5 RAET1E AGR3 ZC2HC1B TMPRSS13 COX7A1 CARD9 FMO1 FGD4 SOX18 SCARB2 GLYATL1B PNISR S100A14 DNAAF6 CD93 MSRB1 CYP2C19 PIGM UBE2L5 NGB CD5 FBXO39 PRG2 TBC1D26
NUCKS1 POGZ MYH4 PROM2 GRM6 DUOX2 TMEM52 KLK4 DMRT1 IL17A GRXCR2 RSPO1 MED6 NPC1L1 STPG3 SLC26A2 AKR1B15 HEATR9 FZD4 ARSF BHLHE40 CTXND2 ADGRA1 RBMS1 GOLGA8J
ADGRE3 SLCO1C1 CAMK2B LHFPL3 GBX1 NYX CEACAM21 TPX2 NPC2 ADGRL1 CNGB3 PPDPFL SP6 DNASE1L2 IL21R FAM90A26 ART3 USF1 SLC6A7 TEX19 TEX38 FGF6 PDPR CYSLTR1 ZAP70
XRCC1 ADGB CLEC9A RDM1 SPR OR52N5 AFAP1 B4GALT5 HNF4A FOXL2 TLK1 DLK2 ZC3H11B ASB17 PRDM6 RBP4 CRPPA MS4A7 ASB10 METTL26 ALPG TJP3 SIRPB2 LY6G5C SERPINC1
GDF10 UMAD1 KPNA7 ARSH EMP1 PRDM12 GPR142 HIC1 AMN CFAP276 OR13A1 GPT2 STEAP4 SLC39A5 GPR150 EFCAB7 SLC26A1 P2RX2 RTL9 CLDN7 PF4V1 LRRIQ4 FBXW5 WNT16 OR9Q1
IMP4 NR4A3 SPINK14 HIGD2B ARMS2 PSMA8 ANKRD20A1 CXorf38 OTUD6A H2BC1 OR52H1 IRGM FRMPD1 KCNK3 ITGB2 ANXA8 RUSC2 TMEM88 ALG10B XAF1 SLC26A9 EFHB CLEC5A MMP12 CLDN16
ARSA VTN HCRTR1 FBXO2 G0S2 ITGAM MYZAP ALDH3A1 PSD2 MAPKAP1 MS4A4A GJB4 TECPR2 SGPP2 PDE1A GTF2A1L OR2B11 TPBGL PDP2 KEAP1 LRRC71 CYS1 MROH2B OOSP1 EDN1
OR52K1 ANKRD55 TNFRSF17 PAG1 CYP4A22 AADACL3 PTGS1 MAP3K20 LYVE1 OR13C4 DMRTC1B LRRC10B GPR55 AMIGO1 UBE2B LAX1 CXCR6 PCDHGC3 TMEM176A NLRP9 WDR38 KCNS1 NMBR GPR35 FNTB
SLC51B C9orf57 SCGB1A1 ELOA2 CRYGA H3-5 CCR8 TAOK3 HTD2 PLA2G6 OPN5 NMNAT2 TCN1 GPD1 LOC122526780 PIK3C2G NR1I2 ARL13A DIPK1C GPBAR1 CALHM5 PRPF38B PIK3CA BTBD19 CELA2A
G6PC2 UCN PCDH8 CXCL16
